Organism: Homo sapiens
Source: Harmonizome dataset Sci-Plex Drug Perturbation Signatures
Set type: drug perturbation
Association: gene-drug perturbation associations by differential expression of gene following drug perturbation
Measurement: gene expression by RNA-seq

Increased expression (500):
KRT8, PKM, PDE4D, ALDH3A1, KRT81, ALDH1A1, PTGR1, SPTBN1, AKR1C1, ENO1, FADS2, GAPDH, ANXA1, AKR1B10, AKR1C2, RPS16, WWTR1, AKR1C3, TM4SF1, PDE10A, SLC12A2, GABRB3, UGDH, ACTN4, RBM47,
CUEDC1, CASK, COA1, TPI1, ATRX, RPL38, ATAD2, ST6GAL2, KRT7, FBXO16, CCNI, PPP3CA, RPS18, PUS7, RPS3, FTL, ABHD12, CDC27, HIPK2, BSG, LRRC58, TPM3, RPS29, TMPO, ANXA4,
GPRC5A, FLNA, KIF11, SLC7A11, ELOF1, DPP8, CANX, GPX2, CALM1, NIPSNAP2, RPRD2, PHF3, PHB2, NUCKS1, BRCA1, MPG, DSTN, CAND1, SLTM, NOP56, FGG, YWHAB, CD151, MKI67, IFT54,
CDK12, PITPNB, LAPTM4B, THADA, MLLT10, SNRNP70, DNAJC5, AP1S3, RPLP0, DYNC1LI2, CALU, IGFBP4, PYGB, PPP1R12A, PHF14, RAB28, BLM, TTF1, CD109, CSDE1, HSP90B1, COMMD1, YWHAE, GCNT3, ESF1,
AGR2, EMP2, ZFHX3, UBE2M, TRAPPC9, ZFAND3, ARIH2, TRAM1, ABCC2, NFX1, SMARCB1, GANAB, ADNP, RSPO3, MYO1E, RTN4, ELF3, HSP90AA1, AURKA, AIG1, OSBPL10, EML2, CHST11, UBAP1, CLSTN1,
PLPP1, MYDGF, VEZT, RPS5, XRCC6, LRP6, WRN, IDH1, DIAPH1, PRRC2C, AP2B1, ZNF281, JARID2, ITGA6, LRCH3, SPATS2, MARCHF6, CRK, XRN2, KIF4A, PDS5A, PLEKHA7, NEDD8, RLIM, WDR62,
RACGAP1, LIMD1, HP1BP3, AHNAK2, DNPEP, MAVS, CST3, DCAF5, NSD2, SCD, WDFY1, DIDO1, RBBP8, EPRS1, SIN3A, XPO5, CLNS1A, ETV4, PDZD8, FEZ2, CNOT4, DCAF1, CBFB, GATAD2A, NSUN2,
KLHL18, SFXN1, EXOG, ZFC3H1, EEF2, PSMD4, DLGAP5, EPB41L1, CTDNEP1, MAP3K2, CHN1, RARS1, NT5C3A, AFG2A, HADHB, MACO1, KARS1, ARPC3, CLSPN, SDAD1, SYNE2, ERC2, GNAQ, WAC, PABPC1,
ATP2B1, GTF2IRD1, EAPP, GDI2, ATP6V0A1, SYT17, ZZZ3, TRIM56, COX4I1, UBASH3B, RNF43, P4HB, RBBP7, SRP68, POTEF, RPL12, SHARPIN, BID, FBXL2, POLR2L, CMTM7, HSPH1, MRPS21, SHTN1, MTHFD1,
CCDC88A, ACIN1, XPO1, TSPAN3, CLASP2, CTNNA1, COX6A1, DNAJB1, GNB2, CALR, C2CD3, KDELR2, CAVIN1, DNM2, NCAPD2, UBE2E1, PITPNC1, ANKRD10, SIK3, ETF1, IER5L, MRE11, ROCK2, ZFP37, XRCC5,
SLC30A9, PPP1R13B, DDX42, CTSB, EIF5B, ZNF592, USP28, GMCL1, CSTF3, CTDSPL2, EIF2AK1, CD58, SACS, TMSB10, JUND, IRAK1, VCPIP1, TXLNG, SMC3, CNNM1, TYW1, CEP152, TUBB6, MYO5A, WDR33,
NPM1, CNBP, UBR3, PTPN11, PCLAF, DHX15, FGFR4, COLGALT1, CAMKMT, FDPS, SQSTM1, HSPB1, RPL15, KANSL1, BICRAL, HSPA4, MRPS5, IQGAP1, SDF2, TWIST2, INF2, P4HA1, S100A10, SCARA5, MAP7,
UBE2G2, LIN28B, ARFGEF2, DENND1B, LDAH, MEGF8, VCF1, STRBP, ANKRD26, EIF3B, ANKRD11, ATL3, TPST1, SIRT1, ASPM, NEK9, PLOD1, CENPE, SLC25A45, STK38, LAMP1, TGM2, STK24, TRIB3, NOLC1,
PHACTR4, C1RL, SPTY2D1, ZRANB3, POLR2A, WBP2, GNB1, VDAC1, TOP3A, EIF4B, PAPOLA, ETS2, KNL1, NUP85, EEA1, SOX9, LMNB2, ZC3H14, LAMC1, UNC13B, GPATCH2L, CALD1, ARIH1, MECP2, CD63,
SLC35F6, PLD5, TSG101, SENP1, PPM1H, BCL3, TIAL1, USP8, STXBP1, RPS27A, SYMPK, LOC112694756, BCAP29, BARD1, INVS, BUB1, SH3BGRL, PTP4A2, TSC1, WWP2, KLHL22, UBE2R2, MESD, CACNA2D1, POLR1A,
PBX1, KIAA0586, CEBPZ, MGME1, DSPP, FBXW8, NUP133, MRPL3, RPL28, AHCTF1, TOR1AIP2, DNM1, ERRFI1, R3HCC1L, SLC25A13, PDE4B, HMMR, CPAP, RPL30, APBA2, NRCAM, MYORG, HNRNPD, CPSF2, GM2A,
COX11, COL4A4, CHCHD3, MAP3K3, GEN1, XRRA1, YY1AP1, SLC1A5, AHCYL1, ZYX, TAF6, FNBP1, ATN1, MAPK1IP1L, KIDINS220, GPC1, ZMYND8, SWAP70, NRF1, RAB3GAP2, SNRPB, NUP160, PLPP5, ALDH3A2, NDUFB6,
NASP, MYO9A, RAB3B, ID1, EXTL3, KIF20B, ANGPT1, FBXO11, RNASE3, CDK13, AKAP10, OPA3, ARPC4-TTLL3, SMCHD1, H1-10, FIRRM, UBXN2A, SMC1A, DDX27, GIPC1, CENPF, SAP130, IDS, SEMA4D, BRI3BP,
VAV3, SHKBP1, SOX4, TNFRSF10A, SCAF11, C11orf58, PARPBP, AKR1B1, MDH2, SNRPD3, CRY1, XRCC1, WAPL, NCAPG, SUCLG2, NENF, NDUFAF3, GALNT1, DIP2C, FAM168B, DSCAM, GRB2, PFN1, MIS18BP1, WIPF1,
ACLY, WARS1, RAB14, PRMT1, PSMB7, TTC7B, BAZ2B, CDKL5, MAFG, FBXW11, ZNF217, RERG, POLR1B, PTPRA, GLIS3, ABCD4, SYNRG, RND3, NME1, PCDHB11, CCND1, ZNF710, RNPEP, YTHDC2, SFTPA2

Decreased expression (500):
TXNRD1, RAB10, THSD4, WWOX, PDE8A, THSD7A, ZBTB20, BCL2L1, USP34, FN1, PARD3, CNTNAP3B, FOXP1, FAM107B, ATXN2, ETFA, MUC5AC, SHANK2, IGF1R, FGD6, AGAP1, ANKRD17, ARID1B, RERE, CRIM1,
GLG1, NCOA3, CUX1, NUFIP2, PDLIM5, ARL15, RBFOX3, NBEA, YWHAQ, GPC6, MAML3, SRGAP1, JMJD1C, SIPA1L3, JUP, BICC1, BIRC6, DCBLD2, ARHGEF28, TCF7L2, SPAG9, CEACAM6, SYT1, TRIO, AKT3,
RBMS1, BPTF, ARHGAP26, PMEPA1, MYOF, NCOA7, PCDH9, LRMDA, SMAD3, RNF19A, ARID2, CYP24A1, MYO18A, SMYD3, TPM4, ZSWIM6, TNRC6B, LRBA, HIBADH, PRKCA, PCNX2, AKAP9, ARSD, OSGIN2, AKAP13,
IMMP2L, MUC5B, CSGALNACT1, EHMT1, BMPR1B, ARHGAP5, RFWD3, MAP3K20, HMGCS1, SND1, RNF38, FLNB, MYO10, B4GALT1, FRMD3, OLA1, FNDC3A, ANK3, SMARCC1, NUCB1, ANXA2, EHBP1, NTN4, DNAJC1, BABAM2,
PLEKHA5, CCDC91, FOXK1, GMDS, KMT2C, LITAF, PLCB1, CADM2, BCAS3, EXOC6B, MAP4K3, RIN2, FAF2, ATOSA, TMOD3, FGFR1, BMPR2, RSF1, SLC38A2, CLTC, WDFY3, PATJ, ROBO1, CSNK1D, SAE1,
RNF145, RPS6KC1, ACTR2, CADM1, CACNA1D, MED13L, RC3H1, MSI2, EYA4, N4BP2L2, TFCP2, WDR44, PACS1, ASPH, UBE2H, MYO1D, FHIT, SOS1, BTBD9, ARHGAP24, AUTS2, ABCC4, EIF2S3, PHF20, SERPINE1,
FILIP1, BRIP1, LARGE1, TMEM65, GSPT1, ARF4, NDUFAF2, NUMB, STRN, IGF2BP3, ARHGAP21, TTC28, UBR5, HIF1A, ATXN1, ZNF609, HERC4, UPF2, KLHL5, VPS13C, RNF13, HMGA1, CUL3, CLASP1, HDLBP,
CAMK1D, DGKD, TGFBI, CAPNS1, CNTN1, RPL8, GPCPD1, HERC2, SENP5, NFIB, TLK2, MACF1, DSCAML1, USP33, ATRN, GRAMD1B, RABGAP1, CDYL, RFX7, ARMH3, NFE2L2, SENP6, EZR, SINHCAF, RNF149,
GALNT15, STAT3, PLOD2, RNF213, LIMCH1, ZZEF1, TAF1, CAPZB, TGFBR2, C5, ZMPSTE24, PAPPA, NR2C1, RPL18, ERN1, PCED1B, ASXL1, PHLPP1, SLC31A1, HSPA9, KIAA1549, ADAM10, POU2F1, GFPT1, NBEAL1,
SVIL, ZMYM2, ZNF124, COL4A3, SPG11, LPP, RABL6, FHL2, ERC1, DENND5B, NRG1, HNRNPUL1, RPL3, HNRNPL, TFPI, RPS11, RAB6A, PDE7A, MLLT3, PICALM, RPS6KA3, LMNA, SDCCAG8, SEMA3C, FBXO42,
PTBP1, ABTB3, SLC4A4, NTRK3, CHD9, PPP2R2A, PAK4, PTPN12, SEPTIN7, MYO5C, KIAA1958, YEATS2, PDE3A, NUBPL, SPPL3, RAI14, CCSER2, WNK1, SRPK1, PCDHB16, PNPT1, FMNL2, MAP2K5, METTL16, ATXN10,
RHPN2, AGO3, KIF13A, HACD1, MCU, SGCD, RAN, USP36, RPTOR, RAD23B, CAB39, PCNX1, WDPCP, EML4, PPP1R9A, MTFR1, NPAS2, PHF21A, SPINT2, TBCA, DROSHA, MAP4, MACROD2, PUM2, USP14,
IER2, FCGBP, CDC123, ABCC1, CLIP4, GIT2, NT5C2, POLA1, CAMK2D, MSN, CCNK, TTC6, KMT2E, HECTD1, VSIG10, MGST1, THRB, P3H2, LDLR, CDC42BPB, LRP1B, PTRH2, CHD6, FAF1, DOCK5,
UQCRC2, PAWR, KLHL20, MBNL1, FOSL1, H3-3B, MPZL1, ABCC5, SMURF2, TMEM87A, BMPR1A, DCLRE1C, ZCCHC10, HERC1, NIPSNAP1, NRP1, DDX46, AP1M2, NSD1, DENND4C, MED12, SNAP25, ZMIZ1, GCC2, HUWE1,
RPS8, ARHGEF3, ANTXR1, PPIP5K2, GDNF, TOP6BL, RABEP1, TTC19, SEC13, GALM, RORA, GOLGA3, ZNF254, PUDP, TMEM156, SUGP2, CAMSAP2, CDC42SE2, ATG4B, PRAG1, ACBD3, TXNDC11, PHLPP2, TMEM245, ATE1,
TRPM7, GTPBP4, SH3D19, ID3, PTGES2, NR4A2, TNS3, RACK1, SLC22A23, CNKSR2, LRRC23, IKBIP, FAM174B, LMBR1, MBOAT2, MAGI3, GSR, CABLES1, ECE1, MAP3K11, CDK5RAP2, UBE2B, MLPH, CLTCL1, ITPR2,
SLC4A7, SMAD2, COX7A2, WDR72, NUAK2, ITFG2, ANKIB1, RBM6, MTMR3, CTPS1, MGLL, CMIP, MTR, IER3, RPN2, RRAS2, HLTF, YIPF4, STT3B, DHX9, SSR2, SLC39A11, ITGAV, PHACTR2, FRYL,
MAU2, MED14, AFAP1, TBL1X, DCBLD1, ADAMTS10, ANKRD44, NIN, ST3GAL2, ZCCHC7, BLTP3A, FOXO3, AUH, TBC1D1, SMG9, FAM135A, CDS2, PLEKHA6, VPS26A, TNFRSF10D, VPS35L, RSRC2, TMEM131, PIAS1, EPB41L5,
BNC2, PLEKHG2, DGLUCY, MIA2, SMG1, NQO1, RAD51B, TGOLN2, COPB1, NRP2, SLC38A1, SEL1L3, PXDN, ARFGEF3, PCCA, SMC6, NOSTRIN, BTG1, UBA2, MFHAS1, ARHGEF9, NEBL, GDF15, GNAL, RBPMS,
DUSP5, UXT, TTC27, CD164, KIAA0319, SLC6A6, GTF2A2, TCAF1, INPP4A, SCAI, UTP20, WWP1, LLGL2, KSR1, RANBP10, KLHL42, E2F3, MYO6, IPO5, FBXO21, DCAKD, SLC35F5, RGS17, G3BP2, LGALS12

Set: A549_Azacitidine_10nM_24h
Azacitidine 10nM perturbation in A549 cell line at 24h timepoint (Sci-Plex)
